Organism: Homo sapiens
Source: Enrichr library LINCS L1000 Chem Pert
Set type: genes differentially expressed after treatment with a drug or compound
Resource: https://clue.io/

Up-regulated or higher (86):
LYST, CLEC1B, CD8B, GATA3, ULK2, ANKRD12, CALM1, CEND1, BNIP3, FOSL1, KLHL26, KLF9, QPCT, OSER1, CRYGB, CLN8, AP1M2, ACOX1, GPR22, MAPKAPK5-AS1, NRXN2, FBXL12, KIF18B, DDB1, ITGB5,
NAV2, ADAP1, IGHM, ALDOA, RELB, HEMK1, DNAAF2, ST3GAL6, NOSIP, HOMER2, KRT10, CDKN2D, ITGB3, NPHS1, AFF1, ACSBG1, INPP5B, NPHS2, AHCYL2, DKK3, CAPNS1, ANXA2P2, CHML, CMAS, RARB,
CCND1, APMAP, CCR9, NRG1, VAMP3, WWC2, IL16, CDC14A, NRIP3, INHBE, NR2F6, GAPDH, ANGEL2, CCNC, NR3C1, APLNR, CALHM2, DPM3, PKLR, AKT1, MAPRE3, MPC2, NPM1, PRL, WDR59,
DCAF11, PNLIPRP2, SKIC2, ATXN2L, LDB1, CDC14B, TGM2, GBE1, ANKRA2, NPBWR2, COPZ2

Down-regulated or lower (36):
- ADCY2 (adenylate cyclase 2)
- ADRB3 (adrenoceptor beta 3)
- APBA1 (amyloid beta precursor protein binding family A member 1)
- ARAP2 (ArfGAP with RhoGAP domain, ankyrin repeat and PH domain 2)
- ARHGAP25 (Rho GTPase activating protein 25)
- BCR (BCR activator of RhoGEF and GTPase)
- C1orf35 (chromosome 1 open reading frame 35)
- C2 (complement C2)
- CAMSAP2 (calmodulin regulated spectrin associated protein family member 2)
- CHD3 (chromodomain helicase DNA binding protein 3)
- CROCC (ciliary rootlet coiled-coil, rootletin)
- CTSD (cathepsin D)
- CYP1A1 (cytochrome P450 family 1 subfamily A member 1)
- DSP (desmoplakin)
- EFNB2 (ephrin B2)
- EHD1 (EH domain containing 1)
- ELK4 (ETS transcription factor ELK4)
- FHL2 (four and a half LIM domains 2)
- FMO2 (flavin containing dimethylaniline monoxygenase 2)
- FZD7 (frizzled class receptor 7)
- GLO1 (glyoxalase I)
- GPR135 (G protein-coupled receptor 135)
- GYG2 (glycogenin 2)
- HOXD10 (homeobox D10)
- IMPG1 (interphotoreceptor matrix proteoglycan 1)
- LAMP5 (lysosome associated membrane protein 5)
- LINC00588 (long independently transcribed non-coding RNA 588)
- NIPSNAP1 (nipsnap homolog 1)
- PCM1 (pericentriolar material 1)
- PRKAR1A (protein kinase cAMP-dependent type I regulatory subunit alpha)
- PRR15L (proline rich 15 like)
- RAD9A (RAD9 checkpoint clamp component A)
- RPL39L (ribosomal protein L39 like)
- STAT3 (signal transducer and activator of transcription 3)
- ZNF821 (zinc finger protein 821)
- ZNF83 (zinc finger protein 83)

Gene set: CPC014 A375 6H-s1053-10.0
